# A-CA-04-2009(H1N1)_24Hour_23935999_GSE47961

Organism: Homo sapiens
Source: Harmonizome dataset GEO Signatures of Differentially Expressed Genes for Viral Infections
Set type: virus perturbation
Association: gene-virus associations by differential expression of gene following viral infection
Measurement: gene expression by microarray

Increased expression (300):
IFIH1, TRIM38, GPR143, IFIT2, ISG20, TSKU, USP30-AS1, CDC42EP1, H3-5, IFITM1, ETV7, CFI, HS3ST1, APOBEC3G, XPNPEP1, ADPGK, TMX1, TRMT44, THTPA, TTC39B, CFLAR, LAG3, NLRC5, IFI44, MT1B,
EIF2AK2, RAB5A, XRN1, PLAAT2, METRNL, NFE2L3, HLA-J, NIBAN1, NMI, RND2, BCL7B, KIF26B, IL15RA, ELOVL7, RIPK1, HSD11B1, PSMA4, RTP4, MOV10, IFITM4P, ENDOD1, ARF6, IER2, MX1, ZNF620,
IFI35, PEX14, CTSC, TMEM86B, MED10, PPA1, PSMA2, ZC3HAV1, DCP1A, FAM120AOS, STIMATE, IFIT5, PLEKHA4, SH3BP2, SOCS1, APOL3, MAT2B, IFIT3, RIPOR2, NCF1, CYP2J2, TNFSF13B, MICB, SLC16A1, WARS1,
MT2A, FA2H, GBP1, HSH2D, ZNF674-AS1, ZNF438, PARP14, RNF114, SP110, TRIM34, RYBP, PHF11, ITGB8, TLR3, LOC100507460, SAMD9L, CARINH, TRANK1, TNFSF9, CCNYL1, UBA6, MOB1A, HSCB, MARCHF5, LOC727820,
TAOK3, HES4, CEBPB, BCL10, NUDCD1, IFITM2, C3orf38, LOC100506544, C6orf62, TTC32, TIPARP, SLC18B1, PCGF5, ACTG1, SGF29, RAB43, USP18, BTN3A2, CD47, TOR1B, IFI44L, IFITM3, IFI16, SP140, BCL2L14,
GIMAP2, GBP4, KLHDC7B, RNF149, KAT2B, TRIM56, IFI27, BRIP1, ACOT9, MID2, OAS1, SCML1, SCLT1, ERO1A, STAT2, RIPK2, RIGI, HIVEP2, TMEM140, LOC729737, SAMD9, BTN3A1, GUSBP15, ACE2, STK10,
PARP3, ABAT, LNPEP, SLC71A1, HLA-F, IL1RN, TMTC1, USP41P, IL18RAP, NFKBIA, LAMP3, CARD19, GLRX, LGALS9C, DHX58, RELB, TAP1, MCL1, DDX60L, HERC6, UBXN2A, RRP7BP, TDRD7, MIER1, BATF2,
STARD5, MXD1, NAPG, SMAD1, IFIT1, LARP7, SFT2D1, TMED7, CD164, TICAM1, SMARCA5, MT1L, ZMYND15, AZI2, PSME2, UBE2L6, TPM3, BLZF1, FAM135A, NOD1, GBP3, PSPC1, ASH1L-AS1, RAPH1, LOC100133091,
FAM241A, NFKBIE, PSMD12, PTPN2, FUOM, ERAP1, POMP, SERPINB1, FBXO7, PPP1R15B, ELMO2, UBE2Z, SETX, FEM1B, MCUB, MIS18BP1, CDC50A, PHLPP2, KIF5B, BRD2, PPM1B, SCARB2, BTG3, SLC35A1, PNPT1,
ARL5B, EXOSC9, LOC100996579, BTN3A3, SLC28A3, CLCA3P, MYD88, XAF1, CDC42EP2, CHERP, CXCL9, WDR45, FOXN2, PARP8, TMEM220, PRDM4, STAG3, SLFN12, BST2, MTF2, AMOTL2, CRLF3, OPTN, SELENOS, CFH,
NHERF2, ST7-AS1, APOL1, TRIM22, YES1, RNF122, TLR1, RUBCN, PKN2, APOBEC3B, SLC25A28, CEACAM1, ZHX2, ZCCHC8, FATE1, AVEN, TAF7, MINDY2, RASSF10, SQOR, SETD1B, HLA-B, ADAM8, TRAF3IP2, GCA,
IRAK4, MOB3C, PPM1J, IFI6, YEATS2, LINC00623, SOD2, FEZ2, DESI1, HAS3, LIFR-AS1, PAOX, WDR25, VEZF1, ADAMTSL3, DERL1, ST3GAL3, SAP30BP, PSMB9, CDC73, CD68, CXorf38, CASP4, C9orf85, ZCCHC2

Decreased expression (300):
CNOT6, ACO1, HLTF, BIVM, RDH10, SOS2, GPRASP3, GMPR2, ZDHHC20, MRPS24, COX14, MRPL20, GATD3, APMAP, CEMP1, MBNL2, TTC39C, AIFM1, USP47, HACL2, MRPL43, COPS9, SULT1A4, H3-3A, MEN1,
POLR2H, TC2N, NTPCR, YJU2B, MAP3K3, RUFY2, CRYL1, ZNF284, PLCE1, ETFDH, ANAPC5, NIPAL3, TMEM37, RALGAPB, BORCS7, HYI, FRAT2, METTL21A, PCNT, INTS3, NR3C2, PIP4K2A, UQCC5, GID8, CSDE1,
ZNF33A, EHF, CTNNBIP1, ZNF658, TCEAL4, AMOT, TMEM134, TBL1XR1, ARIH1, USP48, NR1D2, NDUFS2, HACD2, MLYCD, CDPF1, POP5, ZNF587, NEU1, INPP5A, GALNT11, JMY, ZNF630, NBPF14, PTPN3, ZNF416,
ZNF362, JMJD7, PELI3, ITGAE, HIBCH, SLC16A14, POMT1, YY1, H2AZ1, SNUPN, BACE1, NDUFB1, ATRX, IGBP1, VPS28, IFNAR1, KTN1, SLC49A4, PFKM, SERINC3, RNF7, FBXO42, NIPSNAP1, LARP6, MRPS9,
MTRES1, COX7C, PTRH1, CEP68, PCCA, PAGR1, UQCRB, GMNN, PTDSS2, PRPF18, VTI1B, B3GLCT, ZNF148, COPA, PTGR1, ZXDC, MRPS34, BKGD, ZNF234, THOC5, ZC3H11A, FAM114A1, SLC9A3-OT1, NSD2, WDR37,
MPC2, VKORC1, COG6, KIF2A, MGC34796, GALNT1, MAGI3, KRT10, TMEM143, ANG, PPP1CB, COX6C, ELP1, FAM24B, OGT, INTS4, EXPH5, ATF6, CDKN1B, ATG16L2, LRBA, PLA2G12A, DARS2, TMEM70, RIDA,
MLLT10, SAMD13, MST1, FBXL15, NDUFAF8, MTAP, GATAD2A, LINC00662, UPRT, KAT14, GMCL1, MRPL37, CXADR, RASSF5, MICOS10, MAN1C1, COQ9, MLH1, LRRC14, GCHFR, RBBP9, TLCD5, STX8, SPIN2B, ARFGAP3,
MAEA, NET1, NORAD, RBM4B, PREPL, TSEN34, KRT10-AS1, NDUFA7, DTYMK, HEXIM2, PRKAB2, MDH1, UQCRFS1, LSM14A, PIK3IP1, CSTF1, TRAK2, ZNF615, DHFR, LOC389831, SND1, TRIM68, CTNNAL1, LOC100506100, BCLAF1,
NME3, STAU2, PDHA1, ZNF671, WDR7, DENND10, AGAP1, SLC2A4RG, STN1, GPX8, MAGED1, CHCHD1, ELMOD2, RAB2A, HOOK3, RNF130, NUDT3, NR1H3, TMEM25, RGPD5, YPEL4, OSTF1, PEPD, LNPK, ALDH6A1,
MRPL51, CNPY2, CLPP, PTEN, UNC13B, PPCS, ATOSA, WDSUB1, VSIG10, PDCD6, SLC1A1, ABHD12, TMEM181, PUSL1, MLPH, TLR5, PLCXD1, WIPI2, SUMF1, SEM1, SERTAD4, ANKRD6, C17orf58, HADHB, NSMCE1,
ABCD3, PGAP4, VIPR1, GNPTAB, CIAO2A, PKIA, FAM117A, ZNF318, FLVCR1-DT, PCBP4, AGAP10P, AKTIP, USP3, SNX21, FBXO25, IP6K2, SLC26A11, STEEP1, NDUFAF1, TFDP2, NISCH, CREBL2, NPDC1, MPLKIP, MCCC1,
PRKCZ, KRTCAP3, COQ5, MARF1, UQCRQ, ROCK1, ZBTB38, MPC1, SEC11A, MRPS28, UROD, NECAB3, EPN3, ZYG11B, DVL2, GPX1, NR2F2-AS1, KLHL24, ZNF524, CLPX, SLC27A5, VPS41, EIF3F, LINC00674, ZMYND8

Study: GSE47961
Link: http://www.ncbi.nlm.nih.gov/geo/query/acc.cgi?acc=GSE47961
